linc1604 experiment 159
Mus musculus, LncRNA2Target, expression changes after lncRNA knockdown or overexpression

Genes that go up (3):
- Sv2a (synaptic vesicle glycoprotein 2a)
- Cda (cytidine deaminase)
- Ackr4 (atypical chemokine receptor 4)
